# CRCGN010_HEPG2_24H:B19

Organism: Homo sapiens
Source: Harmonizome dataset Carcinogenome Chemical Perturbation Carcinogenicity Signatures
Set type: small molecule perturbation
Association: gene-small molecule perturbation associations by differential expression of gene following small molecule perturbation
Measurement: gene expression by L1000 assay

1-nitronaphthalene 40.0 um perturbation at 24 h in HEPG2 (Carcinogenome)

Increased expression (37):
- CHMP6 (charged multivesicular body protein 6)
- ABCC5 (ATP binding cassette subfamily C member 5)
- MYLK (myosin light chain kinase)
- CXCL2 (C-X-C motif chemokine ligand 2)
- PPP1R13B (protein phosphatase 1 regulatory subunit 13B)
- PRR15L (proline rich 15 like)
- UBQLN2 (ubiquilin 2)
- GPER1 (G protein-coupled estrogen receptor 1)
- CEBPD (CCAAT enhancer binding protein delta)
- VAV3 (vav guanine nucleotide exchange factor 3)
- MSRA (methionine sulfoxide reductase A)
- MEST (mesoderm specific transcript)
- P4HTM (prolyl 4-hydroxylase, transmembrane)
- STAP2 (signal transducing adaptor family member 2)
- CARMIL1 (capping protein regulator and myosin 1 linker 1)
- MAP7 (microtubule associated protein 7)
- DIPK1A (divergent protein kinase domain 1A)
- KLHL21 (kelch like family member 21)
- AMDHD2 (amidohydrolase domain containing 2)
- TEX10 (testis expressed 10)
- GAA (alpha glucosidase)
- PNKP (polynucleotide kinase 3'-phosphatase)
- ABCB6 (ATP binding cassette subfamily B member 6 (LAN blood group))
- SLC25A10 (solute carrier family 25 member 10)
- FGL2 (fibrinogen like 2)
- SLC7A9 (solute carrier family 7 member 9)
- NUDT9 (nudix hydrolase 9)
- CHAC1 (ChaC glutathione specific gamma-glutamylcyclotransferase 1)
- RPS6KA1 (ribosomal protein S6 kinase A1)
- SOCS2 (suppressor of cytokine signaling 2)
- MMP1 (matrix metallopeptidase 1)
- RRS1 (regulator of ribosome synthesis 1)
- PLXNC1 (plexin C1)
- FMO1 (flavin containing dimethylaniline monoxygenase 1)
- LOC122526780 (uncharacterized LOC122526780)
- PXMP2 (peroxisomal membrane protein 2)
- EGF (epidermal growth factor)

Decreased expression (29):
CCNB2, SLC7A5, IARS2, TP53BP2, MAP4K4, FBXL12, DNAJA3, KDM3A, UBE3C, GNAS, LDHD, ST6GALNAC2, EIF5, LOC124907782, DNM1L, OXA1L, CASP7, GADD45A, SLC35F2, NGRN, WASHC4, TLCD3A, UXS1, CTNND1, PCNA,
RPIA, LSM5, SOAT2, SH3YL1
